bortezomib homo sapiens gpl10558 gds4089 chdir
Homo sapiens, Enrichr library Drug Perturbations from GEO 2014

Study: GDS4089
Set type: genes differentially expressed after treatment with a drug or compound
Resource: http://www.ncbi.nlm.nih.gov/geo/

Up-regulated or higher (250):
PCDHB2, DNTTIP2, BLMH, ZFAND2A, IER5L, ILMN_1690844, CEBPB, RBM11, ILMN_3295075, SLC8B1, DNAJB6, GADD45A, ASNS, TRAPPC2B, ANKRD11, LOC727896, ILMN_1784665, CHORDC1, ILMN_1654609, ILMN_3238735, HSPA13, NAP1L2, ILMN_2319588, INO80, HSPH1,
HMOX1, RNASEL, APTX, SDE2, DDIT3, UBB, DNAJB1, IL16, ARRDC4, ILMN_3200330, LGALS8, PALLD, ILMN_3202024, ELOVL5, GCLC, RABGGTB, TP53INP1, ERRFI1, DNAJC2, KIF1B, HIKESHI, ILMN_3204890, CYB5R1, PPP1R15A, DEDD2,
CASP3, MICB, NFX1, AZIN1, TAF15, GPHRB, EPB41L4A-AS1, NAA16, VPS37A, MYC, LRP8, PSMA3, CAMK2G, ILMN_3238777, POP1, TBK1, ECPAS, ILMN_1689400, MTHFD2, ABHD4, FXR1, ILMN_1680029, AP4B1, HSP90AB1, HSPE1,
PSMD12, SQSTM1, DNAJA1, AZI2, NOCT, UCHL1, ILMN_1746706, ILMN_1743711, ILMN_3290261, DNAJB2, ILMN_3283680, TUBE1, ILMN_1728048, DAP3, ILMN_3288717, MSRB1, ZFAND5, TATDN1, IER5, ILMN_3214052, FBXO30, HSPB8, ILMN_3289659, ILMN_2390310, HLA-DRB4,
TARS1, HSPA8, ILMN_1722409, AEN, STC2, PHTF1, UBQLN1, ZNF770, BLVRB, UBC, ILMN_1795963, PSMD14, GPX3, TSPYL2, ILMN_3290640, CEBPG, HSP90AA1, CAMLG, GLA, ILMN_2405521, P4HA2, ILMN_1700810, RAB5IF, SPATS2, HSPA4,
ILMN_3236821, VEZT, ILMN_1720390, CACYBP, NOTCH1, CDKN1A, C1orf52, SLC3A2, SERPINH1, PARVB, ILMN_3199896, PUS3, SLC7A5, PRNP, LPIN1, CCNC, MPHOSPH10, IFRD1, NKRF, HSPA1A, MLLT11, KIF21A, ILMN_2317658, TXNL1, KBTBD8,
PFDN4, SLC38A6, ILMN_2150802, AHSA1, SUGT1, FTL, RAB39B, CBLL1, UNKL, GPBP1, PSMA1, ILMN_3289721, TNFRSF10B, RND1, SLC7A1, ILMN_1653910, ILMN_3247458, ILMN_1693836, HSPA12A, ABCB6, ILMN_3287583, VEGFA, HSPD1, ILMN_3294175, PSMC1,
PSMC2, SELENOK, GDF15, BRF2, ME1, EIF5, AK025117, ZNF227, RTCA, SNX10, RDH11, HSPA1B, UBFD1, YWHAG, E2F3, ILMN_1765670, PSMC6, ILMN_3237368, ILMN_2395043, LARP4, ILMN_3242196, ILMN_3199609, ALS2, GADD45G, EPDR1,
NQO2, B4GALNT1, PSMD6, ILMN_1656208, CCDC117, ILMN_1668588, FAM241B, STIP1, DNAJA4, SEC24D, JUN, ADRM1, PSMC4, FKBP4, ILMN_1776047, GCLM, TCP1, DCTN4, MED31, PSME4, CIART, ABHD17B, OTULIN, GARS1, ILMN_3284845,
MAP1LC3B, MRPL18, HSPA4L, DUSP1, SRXN1, ATF3, PELO, UBE2O, ILMN_3219455, STK40, PLAA, TUBA4A, ORC3, DDIT4, ZNF761, DYNC1H1, TEX19, OSER1, PMAIP1, ILMN_1756139, PSMD1, ILMN_1757278, BAG3, CLK1, PANX2
